# BRCA1 DEPLETION human GSE22259 sample 529

Organism: Homo sapiens
Source: Enrichr library Gene Perturbations from GEO
Set type: genes differentially expressed after knockdown, knockout, mutation or overexpression of the named gene
Resource: http://www.ncbi.nlm.nih.gov/geo/

Up-regulated or higher (398):
ACTB, ACTG1, ACTN4, ADM, AHSA1, AKR1B1, ALG9, AMIGO2, AMOTL2, ANXA2, ANXA2P2, ANXA5, ANXA8, ARF1, ARF4, ARL8B, ARPC5, ATF3, ATF4, ATP1B1, ATP1B3, ATP5MC3, ATP5MG, ATP5MK, ATP6V0E1,
ATP6V1E1, AVPI1, B2M, BAG3, BAMBI, BIRC2, BLVRB, BMP2, BSG, BTBD3, BTG1, BTN3A2, BZW1, C4BPA, C4BPB, CANX, CAP1, CCDC51, CCL5, CCN1, CCNG1, CD24, CD63, CDC7, CDK1,
CDKN1A, CEBPB, CFAP20, CFL1, CGA, CHCHD2, CHSY1, CIAO2A, CISD1, CKAP4, CLIC1, CLPTM1L, CLTA, CLU, COL4A1, COL4A2, COMMD6, COPB1, COX4I1, COX5B, COX6C, COX7B, COX8A, CREG1, CREM,
CS, CSRP1, CTH, CTSA, CTSL, CUTA, CYSTM1, DBI, DCAF6, DDX3X, DDX60, DENND5A, DKK1, DNAJA1, DSP, DUSP1, DUSP5, ECH1, EEF1B2, EEF1D, EEF2, EIF1, EIF4A2, EIF4A3, EIF4H,
EPAS1, ERP29, F3, FASTKD3, FCSK, FEN1, FERMT2, FSTL3, FUCA2, FYN, GABARAPL1, GADD45A, GAGE12C, GARS1, GAS5, GBP3, GGCT, GKN2, GLO1, GLRX, GMNN, GNG5, GOLT1B, GPX8, GSTO1,
GTF2B, H2AC19, H2AC6, H2BC5, H3-3B, H4C3, HERC5, HERPUD1, HLA-A, HLA-B, HLA-C, HMGN2, HMOX1, HNRNPA0, HNRNPA1, HNRNPAB, HNRNPK, HSP90B1, HSPA5, HSPA8, HSPH1, ID3, IDH1, IER2, IER3,
IER5, IFI44, IFIT1, IFIT2, IFIT3, IFITM1, IL18, IL6, IL7R, ISCU, ISG15, ISG20, ITGA5, ITGAE, JOSD1, JPT1, KCNK1, KLF10, KLF4, KPNA2, KRT17, LAMA1, LAMB3, LAMTOR1, LGALS3BP,
LOC100130476, LPCAT1, LPL, LRRC8D, LY6K, LYPD3, MAFF, MALAT1, MCL1, MCM2, MDH2, MEA1, MED10, MELK, MIEN1, MKNK2, MLF2, MMADHC, MMP12, MRPL45, MRPS35, MT-CO2, MT-CO3, MT-ND4, MTCH1,
MUC13, MYDGF, MYL12B, MYL6, NAA50, NAE1, NBPF10, NBPF11, NCOA4, NDEL1, NDRG1, NDUFA1, NDUFAB1, NDUFS2, NDUFV2, NEK7, NFKBIA, NPC2, NPTN, NPTX1, OAS1, OASL, OAZ1, OLR1, ORC6,
OSTC, OXSR1, P4HB, PAPSS2, PCLAF, PCSK9, PFDN5, PFN1, PIGA, PKDCC, PLA2G4A, PLK2, PLS3, PMAIP1, PNRC2, POMP, PPA1, PPIB, PPIF, PPIL3, PPP1R15B, PRDX1, PRDX4, PRKAR1A, PRNP,
PRR13, PRSS23, PSAP, PSCA, PSMA1, PSMA4, PSMA6, PSMB3, PSMB5, PSMC1, PSMC2, PSMD2, PSME2, PTGES, PTS, RAB13, RAB1A, RAB31, RAB5IF, RAB6C, RAB9A, RABGGTB, RALA, RARS1, RFC4,
RGS2, RIGI, RNASEK, RND3, RNPEP, RPL11, RPL39, RPL41, RPLP1, RPS15, RPS19, RPS27L, RRM2, RTL8C, RTN4, RTRAF, S100A10, S100A11, S100A6, S100P, SAMD9, SAR1A, SAT1, SBDS, SCHIP1,
SDC4, SDCBP, SDR16C5, SEC13, SEC31A, SEC61A1, SEC61B, SEC61G, SELENOP, SELENOS, SELENOW, SEM1, SET, SFN, SGK1, SIK1, SLC16A6, SLC25A5, SLC30A7, SLC39A10, SLC71A1, SNAI2, SNHG15, SNHG19, SNHG6,
SNRNP25, SNRNP27, SNRPB, SNRPD3, SNRPF, SOD1, SOWAHC, SPCS2P4, SPOCK1, SRGN, SRP19, SRP68, SSR4, STK17A, TAGLN2, TAP1, TAX1BP3, TCEAL4, TCEAL9, TDP2, TFF1, TIGAR, TIMM17A, TIMMDC1, TIMP1,
TMEM14C, TMEM230, TMEM245, TMEM258, TMEM45A, TMSB4X, TNFAIP3, TNFRSF12A, TNFRSF21, TOB1, TOMM7, TPBG, TPD52, TPT1, TRAM1, TRIM16, TRIM29, TRMT112, TSPAN8, TUBA1B, TUBA1C, TUBA4A, TUBB3, TUBB4B, TUBB6,
TUFT1, TXN, TXNRD1, UBB, UBC, UFD1, UQCR10, UQCR11, UQCRC1, UQCRFS1, VAMP8, WARS1, XPOT, YIPF5, YOD1, YWHAB, YWHAZ, ZBED1, ZC3HAV1, ZFAND2A, ZFAS1, ZWILCH, ZWINT

Down-regulated or lower (202):
AIDA ALDOA AP2M1 AP3S1 APEX1 ASS1 ATP5F1C ATXN10 BASP1 BTBD1 C19orf53 CCT3 CCT5 CD55 CD70 CHCHD10 CIB1 CKS1B CMC2 CNPY2 CPS1 CSDE1 CTNNA1 CWC15 CYC1
DDIT4 DDX21 EBNA1BP2 ECHS1 EDF1 EIF2S2 EIF3CL EIF3D EIF3K EIF3L EIF4A1 EIF4B EIF4G2 ELOB ENO1 FBL FTH1 FTH1P5 GCSHP5 GET1 GLRX2 GPI GPRC5A GPX1 GPX4
GTF3A H1-2 H2BC12 H2BC12L H3P6 HDAC1 HDGF HIF1A HINT1 HMGN1 IFITM2 KLRC1 KRT18 KRT8 KYNU LDHA LDHB LIN7C LOC100507328 LUZP6 LYPLA1 MARCHF6 MGST3 MIF MORF4
MRFAP1 MRPL37 MT-ND2 MT-ND3 MXI1 MYC NDUFB10 NDUFS5 NELFE NHP2 NIPA2 NME1 NNMT NOL7 NOLC1 NOP2 NOP53 NOP56 NPM1 NUCLEOLIN ODC1 PABPC1 PABPC3 PABPC4 PAICS
PDIA6 PFKM PGAM1 PKM PLOD2 PLP2 POLR2L PPP1CB PRDX6 PRELID1 PRMT1 PTPRO PTTG1 RACK1 RAN RPL10A RPL12 RPL13 RPL13AP6 RPL14 RPL15 RPL17 RPL18AP3 RPL19 RPL21
RPL22 RPL22L1 RPL23 RPL23A RPL24 RPL27 RPL29 RPL3 RPL31 RPL32 RPL35 RPL35A RPL36 RPL36A RPL37A RPL4 RPL5 RPL6 RPL7A RPL8 RPL9 RPLP0 RPLP0P6 RPN2 RPS11
RPS13 RPS14P3 RPS16 RPS17 RPS2 RPS20 RPS24 RPS27A RPS29 RPS3 RPS3A RPS4X RPS5 RPS6 RPS7 RPS9 RPSA S100A4 SCML1 SEC22B SERBP1 SLC25A39 SLC25A6 SLC2A14 SLC2A3
SLC30A1 SLC38A2 SLC39A6 SNRPD2 SNU13 SPCS1 SRSF1 SSR2 TCERG1 TMA7 TMBIM6 TMEM183BP TMX2 TOMM6 TOP1 TPI1 TPX2 TXNDC5 UBE2S UQCRH USP1 VDAC2 WFDC1 YBX1 YBX3
ZCRB1 ZRANB2

Study: GSE22259
